Gene set: CB-02-XL81_10uM
Species: Homo sapiens
Database: Harmonizome dataset NIBR DRUG-seq U2OS MoA Box Gene Expression Profiles
Description: Dose=10uM, Deoxypodophyllotoxin, Cyclooxygenase-2 Inhibitors;Angiogenesis Inhibitors;Non-Steroidal Antiinflammatory Drugs targeting CASP3, PTGS2 (Novartis, 345501)
Link: https://pubchem.ncbi.nlm.nih.gov/compound/345501
Set type: drug perturbation
Association: gene-drug perturbation associations by differential expression of gene following drug perturbation
Measurement: gene expression by RNA-seq

Increased expression (52):
TAGLN KRT17 ATP6V0B NR4A3 FAU GSTP1 PLAUR TIMP1 HMGA1 RANGAP1 CSRP1 MT2A RPL38 RPS15 TOMM40 SDC4 RPL18A RHOC KISS1 HSPA8 BUD31 PFDN2 RPL37A GADD45GIP1 IFRD2
ZNF593 MLF2 RPLP2 MTLN SPHK1 RNF181 RPL37 TIMM13 CLIC1 MYL12B RPS27 PSMB6 COX6A1 PCSK7 CCL3 IL24 ROMO1 PSMB3 PDLIM4 RUVBL2 LRRC59 HLA-E INSL4 NHP2 SLC52A2
ACTG2 HRNR

Decreased expression (43):
TUBB TMSB4X DHRS2 MAGED1 MCM3 TMEM250 ARL6IP1 BMP4 TUBA3C FOXS1 TMEM37 PCLAF RRM2 NFKBIA ID1 HNRNPA2B1 TUBA1B TYMS CYB5A GINS2 GADD45B TUBB4B CLPTM1L TUBA1C RBM3
LOXL4 MCM6 PRAME RBPJ ZNF740 SENP1 TUBB2B ARID1A TNNI3 EDN2 TUBA1A AHNAK2 HSD17B4 EEF1A1 DDB2 UCP2 TRIR F2R
